Organism: Homo sapiens
Source: Enrichr library Table Mining of CRISPR Studies
Set type: hits from tables of published CRISPR screens

Genes (15):
- MUS81 (MUS81 structure-specific endonuclease subunit)
- BRCA2 (BRCA2 DNA repair associated)
- POLD1 (DNA polymerase delta 1, catalytic subunit)
- EME1 (essential meiotic structure-specific endonuclease 1)
- RAD52 (RAD52 DNA repair protein)
- RAD50 (RAD50 double strand break repair protein)
- XRCC5 (X-ray repair cross complementing 5)
- MRE11 (MRE11 double strand break repair nuclease)
- PCA1
- ATRX (ATRX chromatin remodeler)
- XRCC6 (X-ray repair cross complementing 6)
- TOP3A (DNA topoisomerase III alpha)
- FEN1 (flap structure-specific endonuclease 1)
- RAD51 (RAD51 recombinase)
- BLM (BLM RecQ like helicase)

Set: Taiwanensis oxidative mn metals md, PMC5766836 (Table3)
Study: PMC5766836
